# Atac-Seq Hek239T Genotypes Rs4420550 GSE152177 1

Organism: Homo sapiens
Source: Enrichr library RNAseq Automatic GEO Signatures Human
Set type: genes differentially expressed between conditions of a GEO RNA-seq study

Up-regulated or higher (250):
AARD, AC013264.1, ACBD6, ACTA1, ACTRT3, ADGRE5, ADGRL1, ADM5, AL513122.2, AL513523.1, AL513523.2, ALG1L1P, AMMECR1, ANKRD1, AP000275.65, APOOL, ARHGDIA, ARIH2, ARMCX6, ASPM, ATG3, ATG5, ATP6V1G2-DDX39B, AURKA, B2M,
B4GALT3, BCAP31, C19orf53, C1GALT1C1, CACYBP, CCN1, CCN2, CCNQ, CD99, CDC25B, CDCA2, CDKN2D, CDKN3, CEACAM19, CENPF, CEP70, CH17-5A7.1, CLU, COA8, COL7A1, COP1, CREG1, CSTB, CTC-429P9.4, CTD-2135J3.4,
CTSK, CYB5R1, DALRD3, DASS-161H22.6, DCAF4L1, DDN, DDX39A, DEGS1, DGKZ, DNAJB6, DPH3, DPY19L2, DUSP15, DUSP8, EBP, EGLN2, EIF2B2, EIF3G, EIF3I, ELOF1, EMILIN2, FAAH2, FAM169BP, FAM184B, FAM20B,
FAM50A, FJX1, FOXD4L1, FOXG1, FTH1, FUNDC2, GFUS, GGT1, GJA1, GLUL, GMEB1, GMPPB, GNG5, GOLGA6L10, GPRASP1, GPS1, GTF2A2, GUK1, HEXIM1, HHIPL1, HMGB3, HMGN1, HOXA4, HOXA5, HOXA6,
HOXA9, IFI35, IFRD2, IP6K1, JMJD6, JPT1, JTB, KIF18B, KIF23, KIF4A, KLC2, KLF6, KPNA2, KRI1, KRT10, KRT222, LAGE3, LGALS1, LHX8, LIME1, LONP1, LRRC63, MAP3K13, MAPKAPK2, MATN4,
MCRIP1, MOB3C, MPZL1, MRPS14, MSL2, MT-ND3, MT-ND6, MTMR11, MTRF1L, MUSTN1, MYBL2, MYD88, NCAPG, NDUFA1, NDUFB4, NLGN3, NMI, NR2F1, NSL1, NSMCE3, NUF2, OAZ3, PAK3, PCBP2, PEA15,
PEBP1, PFDN2, PITX1, PLAAT3, POLR1D, PPP2R5A, PRC1, PRDX4, PRDX6, PSEN2, PTEN, PTTG1, PWWP3B, PYGM, RAB11FIP1P1, RAB5IF, RANGRF, RAP2B, RAPGEFL1, RBM15B, RBM17, RBM6, RHOA, RHOQP1, RNF123,
RNF26, RP11-159D12.5, RP11-500M8.7, RPL38, RPL39, RPN1, RPP14, RPS17, RPS27, RPS29, SACK1D, SCNM1, SEC13, SELENOK, SFT2D1, SKA2, SLC38A5, SLC41A3, SLC6A8, SMG7, SMIM10, SMS, SNRPE, SNX3, SP140L,
SUMO2, SYN1, SYPL2, TACC3, TAF7L, TBX3, TESC, TGIF2-RAB5IF, TIMM10, TIMM17A, TMA7, TMCO1, TMEM183A, TMEM25, TOR1AIP2, TPRKB, TPT1, TPX2, TRIM59, TROAP, TSHZ1, TSSC4, TUBB6, TUSC2, TXNL4A,
UBALD2, UBE2S, UPF3B, UQCC5, USF1, VBP1, WDR44, WDR46, WEE1, ZBTB17, ZBTB49, ZC3H11A, ZCCHC12, ZDHHC9, ZFX, ZGPAT, ZNF165, ZNF185, ZNF22, ZNF256, ZNF404, ZNF502, ZNF503, ZNF518B, ZNF586

Down-regulated or lower (250):
PDXDC1, PRR35, USP7, UBFD1, BOLA2, SHISAL1, COQ7, HOGA1, HMCN2, MBLAC2, UNCX, BCOR, LUC7L, FLT1, UBN1, CDIP1, NUBP1, FAT3, METTL9, FAM234A, PAQR4, MAZ, CTD-3088G3.8, RNF40, PRRT2,
FBRS, RAB11FIP4, XYLT1, FAHD1, FBXL19, DCTPP1, ZNF771, RPGRIP1L, TMEM231, ZNF768, KCNQ2, GPT, B4GALNT4, GUCY1B1, TPCN1, CSKMT, CCDC78, SDCBP, NME4, PAGR1, RASA3, PRSS30P, TMEM74B, COLEC12, ROGDI,
NUBP2, CIAO3, KCNC1, DERL3, CLCN7, HOXB8, SNRNP25, ISYNA1, NTN1, MICU3, MRTFB, TCTN1, UNKL, SEPTIN1, ERI2, ZNF629, GSTZ1, PKD1, NECAB2, FBLN1, PCED1A, TEP1, HAGHL, CFAP119, NAGPA,
RPP25L, EFCAB10, CDIPT, KICS2, BOLA2B, POLR3K, MVP, TELO2, SLC2A6, MGRN1, TNS3, SPATA33, LGR4, ELMO1, NDUFAB1, MARVELD1, BAHCC1, KIF17, PARN, BMP6, PPL, SULT1A3, SDK2, TNFRSF11A, VPS35L,
GPSM1, IFT38, EBF2, SLX1A, PTPRD, EME2, EEF2KMT, NSUN5P1, ARL6IP1, PYCR3, TNRC6A, DLC1, SEZ6L2, GCNT1, N4BP2, PDGFA, ZNF688, MPG, LRFN5, TAOK2, GLI2, AC138969.4, EPAS1, HSPG2, NDST4,
EGFLAM, GSPT1, UQCRC2, CD2BP2, MARF1, NOS2, DCTN5, MXI1, PM20D1, NKD1, ATP6V0C, TBC1D10B, ZNF48, SULF2, CPNE2, ZNF764, HAPSTR1, EARS2, POGLUT3, PRSS27, ZC3H7A, SLX1B, SNAI3, RP11-298I3.5, KCNG1,
RP11-1212A22.1, NOMO1, COL27A1, ALDOA, RP11-162P23.2, SNX29, JPT2, PHKG2, BRCA2, RNPS1, MAPK4, SEPHS2, LRRCC1, RFLNB, KREMEN2, ZFPM1, GAS6, LAMA1, KLHL29, ARHGAP17, PPP4C, PAG1, ERLIN2, PARVB, THUMPD1,
CMTM4, CDH22, SLC9A3, METRN, PAN2, E4F1, SORL1, TMEM141, USP31, PRR14, SCNN1D, HIRIP3, RAB26, ZNF747, CCP110, CDH24, ADAMTS2, ERCC4, GPRC5B, CEP20, SH2B1, MAPK3, PAM16, ZNF521, NLRX1,
WDR90, TNRC18, GFPT2, SRRM2, TUFM, KCTD13, ABAT, CMIP, GTF3C1, IFT140, DLL4, RMI2, CACNA1H, TEX15, PALD1, TANGO6, NUTM2A, FUOM, GPR153, NOTCH1, NIPSNAP1, DECR2, MIA2, WDR24, DNASE1,
STX4, STXBP1, PDPK1, CIRBP, ZDHHC22, RP11-347C12.3, INO80E, UQCC4, SRCAP, PALB2, TMEM143, MLXIPL, COG7, GGA2, RRN3, CORO1A, SETD1A, ETV2, KNOP1, MDGA1, JCAD, BFAR, CDR2, RPS15A, KCTD5

Study: GSE152177
